# prostate cancer DOID-10283 human GSE3868 sample 639

Organism: Homo sapiens
Source: Enrichr library Disease Perturbations from GEO
Set type: genes differentially expressed in disease samples or models against controls
Resource: http://www.ncbi.nlm.nih.gov/geo/

Up-regulated or higher (238):
RPL32, EMC7, EXT1, CCND3, CYCS, COPZ2, KPNA2, UBC, CTSK, HMGN2, TRMT5, PTGS1, PON2, ADAMTS5, HLA-J, VIM, SELENOT, CCT3, CD59, UQCRQ, ETFA, NPC2, ATP5PD, CCT5, TUBA1B,
TRPA1, GLA, NT5E, MYL12B, RPS15, FKBP2, FST, PPA1, TIMP3, PIEZO1, B2M, GPRC5A, TM4SF1, IGFBP3, HMGB1, TUBA1C, CAPNS1, GLO1, H2BC12, UBE2C, CMTM6, PPIA, ARL6IP1, PCLAF, RPL28,
DUSP1, PSME2, TMEM158, SNX6, VCAN, PRSS23, PBX3, ALDH1A1, SEC31B, PTTG1, PRC1, PLAU, TPT1, HSPA2, RPL31, NME1, HLA-B, TYMS, TOMM6, NUCLEOLIN, CXCL6, DNAJC15, UQCRH, FAU, PSMA6,
CLIC1, RPS20, POLR2J, AP2M1, MLLT11, DRAP1, ARPC2, C19orf53, HSP90AB1, ATP5MC3, PSMB5, RPL41, HSPA8, LOC100505584, GAPDH, CAP1, ARCN1, ID1, ANXA11, UBA52, CD44, CCL2, AURKAIP1, VKORC1, RPL27A,
CD99, SERPINE1, TNFAIP6, RPLP1, TNC, CTSC, EMP3, RPS19, RPL13A, TCF21, RPS9, RPL37A, NOP10, SSR4, CAPRIN1, UBE2S, CCL11, ACTG2, EPAS1, RPS11, CHN1, MGAT4B, H2AZ1, DDA1, MT1X,
IFT20, FTL, TUBB4B, CD63, RARRES2, TUBB3, RAN, SGK1, CCN2, DECR2, HSPE1, DCN, MFSD1, TRIOBP, HLA-C, LOXL1, UFD1, PENK, TGFBR2, CFL1, HDAC1, ATP5F1E, CCNB1, NOTCH2NLA, IER2,
SLIRP, TAGLN, MT1E, HLA-G, HSPB1, COL1A2, COX8A, PLOD1, AP2S1, EPHX1, REEP5, ATOX1, TFPI2, MMADHC, LIMCH1, NDUFA13, GNG11, NUPR1, SRSF2, COX6A1, SEC61B, PSMC5, PSMC3, OXTR, DDX1,
RPL30, TMSB10, LGALS1, PSMD2, PTDSS1, PTGDS, HSD17B6, DRAM1, RPS23, PFKP, TGFBI, NDUFV2, SF3B2, HSD17B12, H2AC19, PSMD1, MT2A, PLPP1, PSG5, PSAP, PLAT, CREB3, CAV1, LRP10, SQSTM1,
PRR11, RPS3, TPM2, ACTB, SPON2, ASCC3, CKS2, RRM2, VOPP1, MEST, PSMD8, SEMA3C, CUTA, DDX21, RPS13, S100A11, PKM, RPL4, MMP3, MFGE8, TUBB6, SNRPD2, GNG5, ITGAE, RPL23A,
NACA, MMP1, GSTO1, ADM, RPS18, CST3, NDUFA1, TUBB, AKR1B1, WNT5A, GPX3, TALDO1, SAT1

Down-regulated or lower (362):
A2M, AARS1, ABCC1, ACKR3, ACTG1, ACTN1, ACTN4, ACTR3, ADAM9, ADAMTS1, AHCYL1, ALDH2, ALDOA, ALPL, AMIGO2, AMOTL2, ANGPTL2, ANP32B, ANXA1, ANXA5, ANXA6, AP2B1, AP3S1, APP, ARF4,
ARID5B, ARPC1B, ASNS, ASS1, ATF4, ATP6AP2, AVPI1, BACE2, BASP1, BEX1, BEX3, BNIP3, BNIP3L, BSG, C1R, C1S, CALM2, CAMK2N1, CANX, CAPZA1, CAVIN1, CCN1, CCNI, CD81, CDK2AP1,
CDR2, CEBPD, CEMIP, CFD, CHCHD3, CHKB, CKAP4, CLIP3, CLSTN1, CNN3, COL11A1, COL14A1, COL15A1, COL1A1, COL4A1, COL5A1, COL5A2, COL5A3, COL6A1, COL6A2, COL6A3, COPB1, COPE, COX7A2L, CREB3L1,
CTDSP2, CTNNB1, CTSB, CYB5R3, CYFIP1, DBI, DDAH1, DDB1, DDIT4, DDOST, DDX17, DDX5, DENND10, DKK3, DPYSL2, DSE, DYNLL1, EEF1A1, EEF1A1P9, EEF1B2, EEF1G, EEF2, EFEMP1, EFR3A, EIF1,
EIF3E, EIF3F, EIF3H, EIF3M, EIF4A2, EIF4EBP1, EIF4G2, ENO1, EPRS1, EPS8, ERH, F3, FADS2, FAM114A1, FAM3C, FAT1, FBLN1, FDFT1, FHL2, FKBP10, FKBP9, FMOD, FOXF1, FSTL1, FTH1P5,
FZD7, GABARAP, GABARAPL2, GATA6, GBE1, GCLM, GJA1, GLG1, GNG10, GNG12, GPX1, GPX4, GREM1, GSDME, GSTA4, GTF2IP1, HADHB, HEBP2, HERPUD1, HGF, HIF1A, HNRNPA1P10, HNRNPK, HSPA5, HSPB6,
HTRA1, HUWE1, IDH1, IFITM2, IFITM3, IGF2, IGF2BP2, IGFBP2, IGFBP6, IGFBP7, IL4R, IL6ST, ISCU, ISOC1, ITGBL1, ITM2B, JAG1, JAM3, JTB, KARS1, KDELR3, KRT18, LAMB1, LAMC1, LAPTM4A,
LBH, LDHA, LGALS3BP, LIPA, LITAF, LOC728825, LRP1, LSM1, LTBP3, LUM, LXN, MAP1B, MATN2, MATR3, MEIS1, MFAP4, MMP2, MORF4L1, MPHOSPH6, MSMO1, MT1H, MT1HL1, MTCH1, MTHFD2, MXI1,
MXRA5, MXRA7, MXRA8, MYH10, MYH9, MYL12A, MYL9, MYLK, MYO1C, NARS1, NBPF15, NCKAP1, NDN, NDRG1, NDUFS2, NFE2L2, NID2, NOMO2, NPM1, NPTN, NQO1, NXN, OAZ1, OLFML3, OS9,
P4HA1, P4HA2, PABPC1, PABPC3, PAM, PAMR1, PCNP, PCOLCE, PDIA3, PDIA4, PDIA6, PDLIM1, PGK1, PHC2, PHGDH, PLS3, PMP22, POSTN, PPIC, PPP1CC, PRKAR1A, PTMA, PTMAP5, PTN, QSOX1,
RAB1A, RAB32, RAI14, RCN1, REXO2, RFTN1, RHOA, RHOBTB3, RLIM, RND3, RPL10A, RPL11, RPL12, RPL13, RPL15, RPL18, RPL18AP3, RPL19, RPL21, RPL22, RPL26, RPL27, RPL3, RPL35, RPL36A,
RPL39, RPL5, RPL7, RPL7A, RPL9, RPN2, RPS12, RPS2, RPS25, RPS26, RPS27, RPS27A, RPS29, RPS4X, RPS4Y1, RPS5, RPSA, RTL8C, RTN3, RTN4, RTRAF, S100A6, SCD, SDC2, SDC4,
SDCBP, SDHAP1, SEC31A, SEC61A1, SEL1L3, SEPTIN2, SEPTIN7, SERP1, SERPINH1, SKP1, SLC25A3, SLC25A36, SLC25A6, SLC38A1, SMPDL3A, SNHG32, SNX3, SOD1, SPARC, SPOCK1, STAU1, SULF1, TBCA, TCEAL9, TFRC,
TGFB1I1, THY1, TIMP1, TKT, TMA7, TMED9, TMEM123, TMEM165, TMEM176B, TMEM258, TMEM59, TNS3, TNXA, TOMM7, TOP2B, TPM1, TRAM1, TSC22D1, TUBA1A, TXNIP, TXNRD1, UGDH, VAPA, VCAM1, VCL,
VLDLR, VTN, WARS1, WBP2, WDR82, WSB1, XPOT, YBX3, YIF1A, YWHAE, ZDHHC7, ZEB1

Study: GSE3868
